# CPC008 A375 6H-ncgc00182390-01-10.0

Organism: Homo sapiens
Source: Enrichr library LINCS L1000 Chem Pert
Set type: genes differentially expressed after treatment with a drug or compound
Resource: https://clue.io/

Up-regulated or higher (62):
MELK, C2CD5, CD8A, AMT, HLTF, SYNGR3, CD84, ABCC3, SLC35F6, GABRP, EML3, ATP2B2, HFE, ZXDB, AP2S1, TMEM267, ALDH18A1, UTP14A, PTK2B, APEH, ZSWIM1, ZXDC, CEP97, RHOV, PAPPA2,
RNF34, ERLIN1, CD86, HSP90B1, NUDT21, IGHM, NR0B1, CGGBP1, HSD17B11, PTBP2, ASRGL1, PMM2, DCUN1D4, ALDOB, BMP7, PODNL1, LOXL1, ZWINT, CDHR1, KNL1, BTNL2, AURKA, PHGDH, UTP25, ERAP1,
AASS, ERG, AGRN, CYP2W1, AMZ2, HSPH1, CNPPD1, NR0B2, ARHGAP35, CBLL1, DDX60, DICER1

Down-regulated or lower (45):
ADK, AGK, AMDHD2, ANK2, AP1S2, ASAP2, ATXN1, BEX4, BLMH, BTD, CAPG, CCL5, CDC23, COPS7B, COPS8, CTTN, DTX2, EHMT1, ENDOU, H2BC8, HOXB8, IRF5, ITGA5, ITGA6, JMJD7,
KRIT1, LDHC, MTCL1, NPAS2, OR10J1, PBX1, PMEPA1, PPWD1, PRAMEF11, PTPN1, RAB31, RAB3GAP2, TAF6, TEAD3, TMEM106C, ZSCAN12, ZSCAN16, ZYX, ZZEF1, ZZZ3
